# LJP006 MCF10A 24H-torin-1-0.37

Organism: Homo sapiens
Source: Enrichr library LINCS L1000 Chem Pert
Set type: genes differentially expressed after treatment with a drug or compound
Resource: https://clue.io/

Up-regulated or higher (172):
ECHDC2 EHD2 MFAP5 NPIPB3 TFPI2 FAXDC2 MUC1 GPX4 FADS3 ZNF91 DARS1 DUSP4 NDRG1 RTL8C RSRP1 COL8A2 ST6GAL1 LEPROT YWHAZ ATP2B1 ITGB2 VCAN EPAS1 CDH13 NT5E
SYT17 ADAM28 TNIP1 DRAM1 BEX4 MDK IDS GSN PPL IL1B MYO6 FKBP1B ARMCX1 TPM2 DEPP1 WDR45 F13A1 IFITM1 CHST15 PYCARD XIST SOD2 FHL1 FNBP1 ITGAV
OSMR WDR13 TPP1 NPEPL1 CYTH1 S100A14 MYL9 VNN1 HSD17B11 YPEL5 GAS6 ITGB4 CCNG2 EFEMP2 IGBP1 HMGA2 VPS51 SNCA LDOC1 DNAJB2 FXR1 PTGIS CAMK2N1 AMIGO2 SOX4
MTMR11 KCNMA1 DBN1 BNIP3L SULF1 LXN NOTCH2NLA TIMP2 ATP9A MXRA5 PGLS LTBP2 SNHG32 POLD4 SEMA3C COL4A5 EIF5A NOP53 DSP ARMCX2 AHNAK2 CDK19 ADIRF KDM5B AMOTL2
EGFR PNRC1 SAT1 MTSS1 PTGS1 THBS1 ABCC3 IER5 JAG1 CAPN1 LTBP3 DSE LAMC2 WSB1 RPS27L RPS6KA2 CRABP2 DKK3 STK10 ITGBL1 PTK2B OGT LAMB3 MN1 MAP3K7CL
PPBP PXDN SSPN AHNAK DNAJC6 FTH1 INHBA IRS2 ACKR3 CFB ITGA3 FEZ1 N4BP2L2 GRN GUSBP3 ATP5MC2 RPL39L ZNF277 MET LTBP1 VPS13B EIF3F RGS10 ST6GALNAC2 CDH3
RRAS VAT1 TPM1 CFLAR ZFP36L2 CIRBP OPTN AREG CEP57 KRT23 ITGB5 DHRS3 FBN2 ADAM10 ANXA4 SPAG4 BASP1 SPINT1 LTA4H CALCOCO1 CBLB GNA15

Down-regulated or lower (130):
ADI1, ALDH1A1, ANP32E, ASF1B, ATAD2, ATP1B1, ATP6V1D, AURKA, AURKB, BIRC5, BRCA1, BUB1, CALM1, CCNA2, CCNF, CD320, CDC20, CDC45, CDC6, CDC7, CDK1, CDK2, CENPA, CENPN, CENPU,
CEP55, CSE1L, CSRP2, CYCS, DBF4, DDIT4, DEPDC1, DLGAP5, DTL, EDNRB, EXO1, EZH2, FEN1, FOXM1, GGCT, GINS1, GINS2, GINS3, GTSE1, H2AX, HJURP, HMGB2, ICMT, KIF11, KIF14,
KIF15, KIF18B, KIF20A, LBR, LEF1, LMNB1, LMO4, LTF, MAD2L1, MCAM, MCM10, MCM4, MELK, MGP, MKI67, MOCS2, MSH6, MYBL2, NCAPG, NCAPG2, NCAPH, NEIL3, NEK2, NPY, OIP5,
PARP2, PBK, PCDH9, PCNA, PHGDH, PLK1, POLE2, POLR1G, POLR3G, POLR3K, POP5, POU4F1, PRIM1, PSAT1, RACGAP1, RAD9A, RFC2, RFC3, RFC5, RPA2, RRM1, RRM2, S100A4, SCARB1, SCGB1D2,
SCGB2A1, SCML1, SCML2, SDF2L1, SFRP1, SHCBP1, SKP2, SNRNP25, SORD, SPC25, SPDL1, SPP1, SUB1, SUV39H1, TACC3, TCN1, TFAM, TFF3, TIPIN, TMPO, TOP2A, TPX2, TRIP13, TSPAN8, TUBG1,
UBE2S, UCHL5, VRK1, YKT6, ZWINT
